# Variations Reconfigure 3D Organization GSE141852 1

Organism: Mus musculus
Source: Enrichr library RNAseq Automatic GEO Signatures Mouse
Set type: genes differentially expressed between conditions of a GEO RNA-seq study

Up-regulated or higher (249):
A430033K04Rik, A630001G21Rik, Aak1, Abcc5, Abhd14b, Ablim1, Abtb3, Acss2, Adgrl2, Agtrap, Ahcy, Als2, Als2cl, Ankib1, Ankrd50, Apoe, Apol7e, Aqp11, Arhgap1, Arhgap26, Arhgap31, Arid1b, Arrb1, Arsi, Art4,
Atp10a, B4galnt1, Cab39, Cabin1, Camk2a, Card10, Caskin2, Ccdc85c, Ccm2, Cd8b1, Cdk20, Cdyl2, Chil5, Chl1, Ckb, Clec2i, Cnn3, Coro2b, Creb3l2, Crtc3, Cyb5a, D430041D05Rik, Dapk1, Dennd3, Dgke,
Diaph1, Dmc1, Dnajb1, Dnajc15, Dnajc3, Dusp16, Dusp7, Dzip1, Eif2ak3, Emb, Endou, Eno1, Eps8l1, Epsti1, Eya2, Fam177a, Fam3c, Fat4, Fgfbp3, Fhip2a, Flvcr1, Furin, Galnt10, Gimap6, Gimap7,
Gm12435, Gm13238, Gm14039, Gm14173, Gm14648, Gm16867, Gm21451, Gm21748, GM21860, Gm3739, Gm525, Gm5528, Gm5711, Gm6293, Gm6750, Gpld1, Gramd2b, Gtf2h4, Gsr, H1f3, H2ac19, H2ac25, H2ac7, H2ac8, H2bc26,
H2bc27, H2bc3, H2bc7, H2bc8, H3c3, H3c7, H3c8, H4c8, Hjurp, Hmgb1-ps8, Hoxa7, Hpcal1, Hspa8, Ica1, Icos, Ifi206, Ifi209, Igf1r, Igtp, Rif1, Irgm2, Itga5, Kbtbd11, Kcna2, Kcnh6,
Lamc1, Ldlrad3, Leprotl1, Lrig1, Lrrc1, Ly6d, Lzic, Magi3, Man2b1, Map3k1, Map7, Mapkapk3, Matn2, Mctp2, Mettl8, Mfhas1, Mier3, Mns1, Mpp4, Mprip, Mrip-ps, Mrps30, Mrps5, Mrs2, mt-Nd3,
Mvb12b, Myzap, Nabp1, Nanp, Nefh, Nrg2, Nrros, Nup35, Nwd1, Padi2, Parp11, Pcsk1, Pde3b, Pde4b, Pdk1, Pdlim1, Pgm2, Pik3cb, Pak1, Plekhf1, Pop4, Pou6f1, Ppfibp2, Prkca, Prps2,
Pvr, Rab27a, Rab6b, Rbm44, Rell1, Ripor2, Rpl15-ps6, Rpl21, Rpl29, Rpl34, Rpl37a, Rps18, Rps28, Rsl1, S100a11, Sall2, Saraf, Sell, Sema4d, Sema7a, Sidt1, Sipa1l1, Sipa1l2, Slamf1, Slamf6,
Slc25a12, Slc28a2, Slc37a2, Slc6a19, Slit3, Smim3, Smo, Sqor, Suclg2, Syk, Sytl3, Tab1, Tasp1, Tdg, Tdrd5, Tdrkh, Tle1, Tmem108, Tmem260, Tns3, Tox3, Tpm3, Traj3, Traj37, Tram2,
Trav12-2, Trav13-3, Trav14-2, Trav15-1-dv6-1, Trav16, Trav3-4, Trav6-7-dv9, Trav8-1, Trav8-2, Trim12a, Trim12c, Trim34a, Trps1, Trub1, Tyr, Ubash3a, Vangl2, Vars2, Wnt8b, Xkrx, Zc3h3, Zfp39, Zfp82, Znf41-ps

Down-regulated or lower (250):
Gm10479, Nlrp1a, Epha2, Gm6916, Mmp14, Cacna1d, Trav14d-3-dv8, Agrn, Ptpn14, Greb1, Gm29397, Gm5977, Alpk1, Megf8, Gm17771, Ptchd4, Evl, Ttbk2, Ldhb-ps, Gsta4, H3c10, Ehd3, Rps19-ps6, Gm5900, Gm7984,
Ppp1r21, Zfp985, Tent5a, Neu3, Gm12663, Lvrn, Fbxw8, H2-T3, Sorl1, Dock10, Csnk2a1-ps3, Msl3l2, Rps2-ps10, Usp44, Plekhh3, Lrrc27, Fmo1, Pde11a, Myo1d, Gm6969, Xdh, Plcb2, Mcam, Gm37009, Clec16a,
Gramd1b, Trav6d-7, Gm10039, Npas2, Klhl7, H2-Q6, Nphs2, Zfp30, Gm20472, Nav2, Rpl35a-ps2, Rpl3-ps1, Ptpn3, Ccdc162, Zfp979, Arhgef9, Ptgr1, Gm8730, Ly6a, G430049J08Rik, Gm8666, Gm12079, Gm8810, Ston1, Ltk,
RP23-354L15.1, Gm10243, Neu1, Itga6, Trav16d-dv11, Trav3-1, Gm11942, Wdfy2, Zfp982, Gng10, Ikbip, Rpl34-ps1, Cd44, Rpl35a-ps3, Lrrc9, H4c16, Gm8494, Fbxw10, Gnb4, Cadm4, Zfp811, Ccnyl1, Stau2, Gm8835, Gm13736,
Foxb1, Rnaset2a, Gm9285, Map2, Glo1-ps, Cep250, Gm3555, H2af-ps2, Gm13394, Arhgef12, Rapgef4, Gm4875, Hdac1-ps, BC002163, Rps24-ps3, Trim34b, Sertad4, Gm6594, Rps18-ps5, Gm11868, Dmpk, Tceal8, Eno1b, Peli2, Inppl1,
RP24-560O24.2, Pcm1, Pakap, Ryr2, Rab4a, Gm10709, Gm15484, Gm5575, Retsat, Cyp4f16, Trim16, H2-M6-ps, Slc5a9, Msi2, Rpl35a-ps6, Rbm24, Apol7b, Gm5682, Cd59b, Plxna1, Rps18-ps6, Ifi203, Socs5, Gm15519, Cnksr3,
Ifi211, Clec2d, H4c18, RP23-146N20.3, Cmah, RP23-179K7.3, Tdg-ps, Trav6n-6, Gm15459, Gm3375, Cd200, Kcnf1, Acp3, Gm7862, Gm6741, Stard9, Atp9a, Podxl2, Adam11, Atp6v0c-ps2, Lrrc66, Arhgap18, Adarb2, Trav6n-7, Bmpr2,
Mrpl48-ps, Ubxn11, Gm14403, Ncald, Gm10263, Ankrd55, Gm11977, Gsap, Reep1, Rplp1rt, Gm13841, Podnl1, Aim2, Gvin-ps6, Rab3d, Gm5380, Tnfrsf14, Gm6659, Cep290, Pxmp4, Pcna-ps2, Cacng4, Ctsl, Coxfa4l3, Cap2,
Rtraf-ps, Vcl, Uba5, Gm16259, Gm19587, Rasgrp4, Mcoln3, Gm14292, H2-T22, Trav2, Rdh10, Cyth4, Tdg-ps2, RP24-78F23.1, Camk1, Zfp27, Ksr2, Tmem98, Tpm3-rs7, Afdn, Gm14026, Igsf23, Gm7125, Rpl35a-ps4, Xlr4b,
H2-T10, Prag1, Slc66a3, Gm4353, Snph, Vcp-rs, Gm28438, Tff3, Frmd4b, Gm44389, Dph6, Srpk2, Gm7291, Xrra1, H2-T13, Eif3s6-ps2, Gm7901, Smim10l1, Ccdc88a, Gm5828, Gm8036, Rubcn, Nnt, Gm8210, H4c9

Study: GSE141852
